Set: Norepinephrine (hydrochloride)_A-427
Species: Homo sapiens
Database: Harmonizome dataset Tahoe Therapeutics Tahoe 100M Perturbation Atlas
Description: Norepinephrine (hydrochloride) perturbation in A-427 cell line (Tahoe Therapeutics)
Set type: drug perturbation
Association: gene-drug perturbation associations by differential expression of gene following drug perturbation
Measurement: gene expression by RNA-seq

Increased expression (100):
- PDE4D (phosphodiesterase 4D)
- NLGN1 (neuroligin 1)
- YAP1 (Yes1 associated transcriptional regulator)
- SEMA3A (semaphorin 3A)
- HMGA2 (high mobility group AT-hook 2)
- RRM2 (ribonucleotide reductase regulatory subunit M2)
- HNRNPA2B1 (heterogeneous nuclear ribonucleoprotein A2/B1)
- DST (dystonin)
- CELF2 (CUGBP Elav-like family member 2)
- PDGFC (platelet derived growth factor C)
- ROBO2 (roundabout guidance receptor 2)
- PCDH7 (protocadherin 7)
- ZSWIM6 (zinc finger SWIM-type containing 6)
- SEMA3C (semaphorin 3C)
- ADIPOR2 (adiponectin receptor 2)
- PPP6R3 (protein phosphatase 6 regulatory subunit 3)
- INTS6 (integrator complex subunit 6)
- ERBB4 (erb-b2 receptor tyrosine kinase 4)
- NFAT5 (nuclear factor of activated T cells 5)
- SMC4 (structural maintenance of chromosomes 4)
- HIVEP2 (HIVEP zinc finger 2)
- LPP (LIM domain containing preferred translocation partner in lipoma)
- SMURF2 (SMAD specific E3 ubiquitin protein ligase 2)
- NPM1 (nucleophosmin 1)
- MYPN (myopalladin)
- ZFAND3 (zinc finger AN1-type containing 3)
- ADGRG6 (adhesion G protein-coupled receptor G6)
- EDARADD (EDAR associated via death domain)
- WWOX (WW domain containing oxidoreductase)
- ANKS1B (ankyrin repeat and sterile alpha motif domain containing 1B)
- TPT1 (tumor protein, translationally-controlled 1)
- DCBLD2 (discoidin, CUB and LCCL domain containing 2)
- NAP1L1 (nucleosome assembly protein 1 like 1)
- TRIO (trio Rho guanine nucleotide exchange factor)
- DDX5 (DEAD-box helicase 5)
- SFPQ (splicing factor proline and glutamine rich)
- RERE (arginine-glutamic acid dipeptide repeats)
- ECT2 (epithelial cell transforming 2)
- MARCHF4 (membrane associated ring-CH-type finger 4)
- TENM3 (teneurin transmembrane protein 3)
- MTAP (methylthioadenosine phosphorylase)
- RPS12 (ribosomal protein S12)
- MSRB3 (methionine sulfoxide reductase B3)
- TBL1XR1 (TBL1X/Y related 1)
- DENND5A (DENN domain containing 5A)
- ERC1 (ELKS/RAB6-interacting/CAST family member 1)
- RAD51B (RAD51 paralog B)
- CMIP (c-Maf inducing protein)
- RTN4 (reticulon 4)
- RABGAP1L (RAB GTPase activating protein 1 like)
- FNDC3B (fibronectin type III domain containing 3B)
- ERBIN (erbb2 interacting protein)
- TFPI (tissue factor pathway inhibitor)
- RCOR1 (REST corepressor 1)
- DIAPH3 (diaphanous related formin 3)
- CDH12 (cadherin 12)
- RASAL2 (RAS protein activator like 2)
- IMMP2L (inner mitochondrial membrane peptidase subunit 2)
- NHSL1 (NHS like 1)
- PRIM2 (DNA primase subunit 2)
- POLA1 (DNA polymerase alpha 1, catalytic subunit)
- TMEM41B (transmembrane protein 41B)
- EZH2 (enhancer of zeste 2 polycomb repressive complex 2 subunit)
- ANKRD17 (ankyrin repeat domain 17)
- TEAD4 (TEA domain transcription factor 4)
- VCL (vinculin)
- CCSER1 (coiled-coil serine rich protein 1)
- HDAC9 (histone deacetylase 9)
- NFIB (nuclear factor I B)
- RIMS2 (regulating synaptic membrane exocytosis 2)
- RAPGEF6 (Rap guanine nucleotide exchange factor 6)
- NUP98 (nucleoporin 98 and 96 precursor)
- PCBP2 (poly(rC) binding protein 2)
- SMYD3 (SET and MYND domain containing 3)
- RPL9 (ribosomal protein L9)
- TRA2B (transformer 2 beta homolog)
- CEP112 (centrosomal protein 112)
- MYL12B (myosin light chain 12B)
- EIF4G3 (eukaryotic translation initiation factor 4 gamma 3)
- HNRNPH1 (heterogeneous nuclear ribonucleoprotein H1)
- UBR4 (ubiquitin protein ligase E3 component n-recognin 4)
- DOCK1 (dedicator of cytokinesis 1)
- ASXL1 (ASXL transcriptional regulator 1)
- AGAP1 (ArfGAP with GTPase domain, ankyrin repeat and PH domain 1)
- HELLS (helicase, lymphoid specific)
- CEP192 (centrosomal protein 192)
- ATAD2 (ATPase family AAA domain containing 2)
- SIPA1L1 (signal induced proliferation associated 1 like 1)
- DLC1 (DLC1 Rho GTPase activating protein)
- PRKDC (protein kinase, DNA-activated, catalytic subunit)
- LMO7 (LIM domain 7)
- HERC4 (HECT and RLD domain containing E3 ubiquitin protein ligase 4)
- NEGR1 (neuronal growth regulator 1)
- SNCA (synuclein alpha)
- USP34 (ubiquitin specific peptidase 34)
- CLPTM1L (CLPTM1 like)
- IGF2BP2 (insulin like growth factor 2 mRNA binding protein 2)
- GNB1 (G protein subunit beta 1)
- MYL6 (myosin light chain 6)
- PSME4 (proteasome activator subunit 4)

Decreased expression (100):
GAPDH, VIM, AREG, PABPC1, ERO1A, HSPD1, GARS1, SLC38A1, MAP1LC3B, ANXA1, EIF1, HSPB1, SLC2A3, HMGA1, EEF2, ATP5F1B, MKI67, P4HA1, SERPINB2, ERRFI1, LOC112694756, KIF5B, RPS6, RPL8, PHLDA1,
EIF2AK1, MATR3, TXNRD1, YBX1, FTH1, WDR45B, GNAS, ALDH1A1, PREPL, DKK1, PDIA3, HSPA5, S100A10, ZNF292, TPM4, BAZ2A, CCT4, BCHE, S100A11, SESN2, POLR2A, RAB1A, PFN1, SF3B2, HLA-A,
EDN1, H1-0, PA2G4, TMEM123, HSP90AB1, PTMS, PPDPF, SLC39A6, EPRS1, SLC25A36, PTMA, RPS16, S100A6, SRP72, LMAN1, MAP1B, CPOX, DCAF7, CSDE1, RPLP1, ZFR, GFPT1, HDGF, LARS1, ENO1,
CCT6A, PJA2, PDIA6, KLHL24, KLF6, PCNP, ACTR2, BNIP3, HDLBP, MTHFD2, EIF4G1, KRR1, MAP4, HMGB1, GOLGA4, SBNO1, P4HB, YEATS2, ZFP91, RPL34, BRWD3, KIF2A, SEC22A, THOC1, BTG3
